Gene list: OLR1 OE human GSE13139 sample 1008
Species: Homo sapiens
Database: Enrichr library Gene Perturbations from GEO
Study: GSE13139
Set type: genes differentially expressed after knockdown, knockout, mutation or overexpression of the named gene
Resource: http://www.ncbi.nlm.nih.gov/geo/

Up-regulated or higher (353):
ACAT2, ACLY, ACTN1, ACTN4, ADI1, ADIRF, AK3, AKR1B1, ALDOA, ANAPC11, ANKRD17, ANKRD20A9P, ANXA11, ANXA6, AP2M1, ARCN1, ARF4, ASF1B, ASH2L, ATAD3A, ATP5F1A, ATP5F1B, ATP5MC3, ATP5MG, ATP5PB,
ATP5PD, ATP6V0B, ATRAID, B4GALT5, BABAM1, BASP1, BAX, BCL7C, BEX3, BLOC1S2, C12orf57, C19orf33, CALR, CAPN2, CAPZA1, CAVIN1, CBFB, CBX1, CCN2, CCND1, CCZ1, CD99, CDK2AP1, CDKN1A, CDKN2A,
CEP170B, CES2, CHST14, CITED4, CLIC1, CLIC4, CMSS1, CNN3, COX6C, COX7A2, CRELD2, CRIP2, CSK, CSRP1, CSTB, CSTF3, CTPS1, CWC15, CXCL1, CYFIP1, CYSTM1, DCAF6, DDIT4, DDX39A, DDX39B,
DDX5, DHCR24, DHX15, DIABLO, DNAJB11, DPM1, DUSP14, DYNC2I2, DYNLRB1, DYNLT1, ECSCR, EEF2, EFEMP1, EIF2S1, EIF2S2, EIF3CL, EIF3D, EIF3H, EIF4A1, EIF4EBP1, EIF4H, EIF6, ELOVL1, EMP3, EPHA2,
EXOSC9, FADD, FADS2, FBL, FBLIM1, FDFT1, FDPS, FDXR, FIS1, FKBP1A, FLNA, FN3KRP, FSCN1, GABARAP, GADD45A, GARS1, GAS5, GDF15, GET1, GGCT, GNAI2, GNG10, GOT1, GOT2, GPR87,
GSTO1, H2AJ, H2AZ1, H3-3B, H4C3, HADHB, HERPUD1, HLA-A, HMGB1, HNRNPAB, HNRNPF, HNRNPK, HPCAL1, HRAS, HSP90B1, HSPA5, HSPG2, HYOU1, IARS2, ID3, IDI1, IER3, IGFBP4, IGFBP7, ILF2,
ILK, IMMT, INSIG1, ITPA, JAGN1, JPT1, KARS1, KGD4, KRT18, KRT7, KRTCAP2, LAMA5, LAMTOR1, LASP1, LCLAT1, LGALS3, LMNA, LRRC59, MAGED1, MAPK6, MED15, MED24, MFSD1, MICOS10, MICOS13,
MIR1244-3, MORF4L1, MRPL28, MRPL49, MRPS16, MRPS21, MRPS28, MSMO1, MT-CO1, MT-CO2, MT-ND2, MT-ND4, MT1F, MT1H, MT2A, MYBL2, MYL6, NAA38, NAE1, NAXD, NCOA4, NDUFA12, NDUFA13, NDUFAB1, NDUFAF2,
NDUFB10, NDUFB4, NDUFB8, NDUFS5, NOP53, NOP58, NORAD, NQO1, OCIAD2, ORAI3, P4HB, PARP4, PCBP4, PCNP, PDIA6, PDLIM1, PFN1, PFN2, PGD, PLAT, PLD3, PLS3, PLSCR4, PMAIP1, POLD1,
POLR2H, POLR2L, PPCS, PPIB, PPP1R15A, PRMT1, PRSS23, PSMA4, PSMA6, PSMB1, PSMB3, PSMB6, PSMD10, PSMD2, PSMD3, PSME2, PTBP1, PTMA, PTMAP5, RAB1A, RAB5C, RAC2, RAI14, RBBP7, RBM42,
RGS2, RHOC, RNASEK, RPA1, RPL10A, RPL12, RPL13, RPL13A, RPL14, RPL18AP3, RPL22, RPL29, RPL3, RPL36A, RPL41, RPLP0, RPLP1, RPS11, RPS20, RPS21, RPS25, RPS27A, RPS27L, RPS29, RPS7,
RRM2, RSL24D1, S100A10, S100A11, SAT1, SCHIP1, SCRN1, SDF4, SEC13, SEC31A, SEC61G, SELENON, SELENOS, SEM1, SEPTIN2, SERF2, SF3A1, SGK1, SHC1, SIGMAR1, SLC25A3, SLC25A5, SLC25A6, SLC7A5, SLIRP,
SMC4, SMTN, SND1, SNHG32, SNHG8, SNRPB2, SNRPD3, SNRPG, SRSF1, SRSF2, SSR2, STARD4, STT3A, SUB1, SUMO3, TAGLN2, TCEAL9, THOC3, TIMMDC1, TKT, TMBIM1, TMED2, TMED9, TMSB10, TOMM7,
TP53, TP53I3, TRA2B, TRIAP1, TRIP6, TTYH3, TUBA1A, TUBB, TUBB3, TUBB4B, TUFM, TUSC1, TXNL4A, TYMS, UBA52, UBE4A, UBL5, UFD1, UGCG, UQCR11, UQCRC1, UQCRH, VDAC1, VDAC2, VPS37B,
WDR83OS, YBX1, ZNG1F

Down-regulated or lower (247):
ABCD3, ACTB, ANLN, ANXA5, AP2S1, APEX1, APOBEC3C, ARPC1A, ASNSD1, ATP1B3, ATP5F1E, ATP5PF, ATXN10, B2M, BAG3, BCAP31, BUB1B, BUB3, CAPNS1, CARD16, CCT3, CCT4, CCT5, CCT7, CD164,
CD63, CD82, CDH10, CFHR1, CKS2, COL4A1, COL4A2, COL8A1, COX16, COX5A, COX6A1, COXFA4, CSDE1, CTSB, CUTA, CYTOR, DAG1, DCTN3, DDOST, DDX21, DENND6A, DKK1, DNAJA1, DNAJB1, DYNC1I2,
DYNLL1, EDN1, EEF1A1P9, EEF1G, EIF3L, EIF4A2, EIF5, ELOF1, EPB41L3, ERH, ERRFI1, FAM177A1, FAT1, FN1, FSTL1, FTH1, FTL, FUCA2, GABARAPL2, GAPDH, GBE1, GGH, GJA1, GOLPH3, GPRC5A,
GTF3C6, HIF1A, HLA-C, HMGN2, HNRNPR, HSBP1, HSP90AA1, HSPA1A, HSPA1B, HSPA8, HSPE1, HSPH1, IARS1, ID1, IFI27, IFIT1, IFITM1, IFITM2, IFITM3, IGFBP2, IMPA1, IQGAP1, ITGA5, ITM2B, KIF5B,
KPNA2, LAMTOR5, LAP3, LARP1, LDHA, LDHB, LGMN, LOC100505584, LSM7, MAD2L2, MAP2K1, MCAM, MCRIP1, METRNL, MMADHC, MRFAP1, MRPS24, MT-ATP6, MT-ND3, MTCH1, MX1, MYL12A, MYL12B, NACA, NAXE,
NBPF10, NBPF14, NBPF15, NBPF9, NCKAP1, NDC1, NDUFA1, NDUFB11, NDUFC2, NDUFS3, NDUFV2, NEK7, NOC3L, NOP10, NPTN, OSTC, PALM2AKAP2, PDGFC, PEA15, PEF1, PHB2, PLK2, PLSCR1, PLXNB2, PNRC2,
PPP1CC, PPP1R18, PPP2CB, PRDX1, PSMA1, PSMD14, PSME1, PTGER4, PTGES3, PTTG1, PTTG1IP, PTX3, RAB10, RAP1A, RBM3, RPL11, RPL13AP6, RPL17, RPL19, RPL21, RPL22L1, RPL23, RPL23A, RPL24, RPL30,
RPL32, RPL34, RPL35, RPL36, RPL36AL, RPL37A, RPL39, RPL4, RPL5, RPL6, RPL7A, RPL8, RPL9, RPLP0P6, RPN2, RPS15, RPS17, RPS27, RPS3, RPS4X, RPS5, RPS8, RPSA, SERTAD1, SET,
SF3B5, SH3BGRL, SLC25A46, SNAPIN, SNHG6, SNRNP25, SNRPA, SNRPB, SNRPF, SNX6, SOD1, SPARC, SPOCK1, SRP68, SRPX, SSRP1, SUMO4, TAP1, TCEAL4, TIMP1, TMA7, TMEM123, TMEM126A, TMEM59, TMSB4X,
TMX1, TNFRSF12A, TOP1, TPI1, TPX2, TRIM28, TRIP12, TRMT112, TRMT5, TUBA1B, TUBB6, TXNRD1, UBA2, UBE2C, UBE2E1, UBE2E3, VDAC3, VKORC1, VOPP1, XRCC6, YWHAG, ZNFX1
